Organism: Homo sapiens
Source: Harmonizome dataset CM4AI KOLF21J CRISPRi Gene Perturbation Atlas
Set type: gene perturbation
Association: gene-gene perturbation associations by differential expression of gene A following perturbation of gene B
Measurement: gene expression by RNA-seq

Increased expression (395):
RELB MORN2 GANC TSC22D4 ZNF785 ZNF382 LRFN1 KREMEN2 SLC6A16 CPA6 CCDC60 OMD PLCG1 RUMY4 HSD17B6 C19orf44 TFIP11 NCDN DPF3 CDK15 FOXN3 PARD6B SNTG1 ANKLE1 HPCA
CCDC157 SPACA9 ZNF468 PPP1R1A THAP4 SYNJ1 ZNF653 SSC4D OR2A42 SYNPO2L EHD2 ZNF668 CASP7 PPARG AKT1S1 RUNDC3B PNMA3 KDELR2 NECAB3 L3HYPDH TMEM25 IZUMO3 IKBKE PROKR1 TNFRSF1B
RP1L1 BTK NXPH1 NPAP1 NPPC TRIM17 ALG1L2 AIG1 RTN2 DENND6B TMEM79 MGARP WDR55 PPP1R3D BIRC6 ARHGEF19 SERF1A CYLD CD164L2 RAB24 ERMARD MTURN CAPS PRDM11 IL2RB
ZNF157 TMEM200C COQ7 KCNE2 ZNF180 CRYL1 TNFSF12 PSMC2 TMEM175 TPST1 CCDC61 ZNF41 CCDC68 FDXR MRPL53 M1AP CMYA5 KCNJ4 TOB1 MORN3 MED13 SPOCD1 ASB18 MANSC4 SMIM10L2B
CACNA1A PPP1R11 ATP2B3 XKRX RPS9 TBC1D30 FIMP1 SCN4B EMID1 TNNC2 CLDN19 TSPAN7 ST6GALNAC6 PKHD1 PLB1 CASKIN2 SAMD11 TEX9 UGT2A1 CNTN3 UNC80 STAC2 FKBP6 ARVCF JHY
TMEM269 SNORC PABIR3 ZNG1F C10orf143 LINC02560 IL6ST-DT ATP5MGL PHETA2 TRMT9B HAO2 FAM234B MISP3 CCN3 STUM H2BC21 GARIN5A KICS2 SLC68A1 CYP4V2 ZNF747 MOSPD3 ZNF432 RAB43 PCDHA1
SAXO1 TMEM9B CCDC13 IRF1 ERAS SPDYE6 PPP1R15A INHBE BTAF1 FA2H HRH4 LHCGR ZNF583 SF3B3 TCP11L2 SNX21 PANX2 SGSM2 BMI1 MOB3A OSCP1 CNOT3 CCDC120 STK24 FURIN
ZNF639 ACP5 HCN2 CHODL POLR2J2 FBXO44 CUL7 SP140 ARHGAP9 CBLN1 LRRC8C EXOC3L2 RNF19B PXMP4 MAPKBP1 CXCR5 EME2 TIGD1 FJX1 IL20RA CLMB AFAP1L2 KDF1 PROSER2 MAGEE1
RIC8A NEDD9 CCDC184 RUMY3 KCNN3 KLRB1 FAM50B PHYHIP ACBD4 APBA1 FICD REC8 TFAP2E TMCC3 CCDC159 CCDC152 ALPK1 SH3BGR ABCG8 MZT2A DNAH10 ADCY7 SATL1 TNXB TCTN2
ISL2 ZCCHC18 RMDN2 LRRC37A2 TRIM3 PSMD13 SLC25A30 C1orf105 WDR13 ZNF383 WIF1 RBPJL SLC35F4 TMEM253 TESC PLAC8L1 SHANK1 ZBTB7B MAP10 TTC27 TCAP RGS8 FBN1 PDZRN4 MRPL15
FBXO43 TTC12 AHDC1 ILDR2 ARFRP1 TCTA MXRA5 RIPPLY3 RWDD2A BCORL1 SMIM10 GDPD2 FOXP4 USP11 ADGRD2 SYT1 RAPH1 PSD4 NRG4 ICAM1 TCF15 TXK EFEMP2 CLEC2L KCTD7
TAS2R43 PMS2 INPP5K TOMM7 UBR5 PTPN5 CELSR3 C4orf33 LCP1 ALDH1A1 RUMY2 NRXN3 XPA FBXL16 SPR CHRNB2 STK36 STK31 RPH3A TIE1 GPR153 HACD4 EXOC8 CNDP1 CCDC82
PROM2 LTBR PFKFB1 IRF2BP1 CHRM5 TRIM21 DOC2A RAP1GAP2 ARFGEF3 TMEM150A FUZ NRN1L EXOSC4 AK8 ACKR4 PBXIP1 NGF JMJD4 TBPL2 MGRN1 ZCCHC3 LSM4 MRPL11 TMEM106B ING2
CREB3L2 TTC19 ANAPC5 PSMB2 SUZ12 PRPF4 QTRT1 NDEL1 B4GALT5 EXOC7 TMEM115 GPR27 GSDMB DRC10 MED8 ENO4 MMP26 DPPA5 RILP CRLF2 MGST2 RPP14 SAYSD1 HSD17B7 TUT1
CATSPERG CACNG6 CNKSR1 TAGLN3 TCF7L1 SSBP2 C1orf52 TRAF3IP2 DTNBP1 TBKBP1 BANP TMEM126A STX7 ZNF682 HPN RBM15 TMEM69 H4C8 HSD17B4 EIF4G3 ESRRA ATG13 SRGAP2C GSTK1 GDPGP1
CHRNE NDST3 CD58 FANCL PTPN23 GFRA1 ENC1 LIN7B PPIL6 ZNF385C PHACTR4 COG7 MTM1 YTHDC2 ORAI1 ASAP3 DDX41 H1-10 SMAD5 RNF180

Decreased expression (241):
AK5, RAB1B, DCUN1D3, ZNF367, STEEP1, TADA2A, POGLUT1, NES, CCDC134, DCAF11, CCBE1, ANXA6, POLE, GPRIN2, METTL6, BKGD, COL11A1, NMU, TPD52L2, CEP55, PDLIM2, PRRT2, ARHGAP29, SLC71A1, PDCL,
MCTP1, NAA10, CHST8, MARCHF5, TRIM14, RTN4R, C4orf46, AOX1, CD160, PIGP, PDLIM3, NUDT14, PRICKLE2, SHB, MED25, ZBTB2, PASK, CLEC11A, SMAP2, REXO1, ARHGAP11B, BET1, SOX12, GABBR2, FMN1,
ATP1B2, MED11, EFNA4, SUSD1, NUDT2, CYP1B1, EPHX2, BSN, SDF2, RDH14, ATPAF2, ZBTB40, STRIP1, STRIP2, MFF, CPT1C, VAMP4, SLC33A2, BEND7, RCAN1, POMGNT2, PRRC2A, CAPN5, CEP85L, HTRA2,
UBXN2B, ELOVL1, MNMIP1, PI4KB, MACO1, INTS11, B4GAT1-DT, FERRY3, GVQW3, H2AC7, H2AC16, MATCAP1, LYSET, EEIG1, SRPRA, FAM241B, C9orf40, HUS1, USP43, CCDC125, MTFMT, SLCO4A1, CYB561, YAE1, SLC35D2,
HINT3, PRKAG1, ATP6V1B2, PIGX, GOLPH3, ARHGAP18, HID1, ZSCAN32, SFT2D3, TMEM263, RAB3D, CARM1, BST1, ANKRD13A, PDIK1L, PNPLA8, OXLD1, RIT2, RNF6, PLOD1, KBTBD4, OGFRL1, ZNF7, NEIL2, FYCO1,
GADD45G, ANTXR2, ANKMY2, KCNK1, CCDC51, CRYBG3, CHST12, AGO4, USHBP1, RUFY1, GNG7, HS3ST2, KBTBD7, FANCE, FAHD2B, TOMM40, RNF128, CHKB, ZNF81, ERCC4, APELA, SNX30, ZFP14, RAB5C, APOLTP,
SLC4A1AP, CEBPB, POLR2L, CRTAC1, MXI1, DNAJC10, AMOTL1, INF2, WDR49, GFER, CCDC90B, SLC27A1, TRAPPC6B, OTULIN, DHRS4, ATP2C2, PPFIA4, ZNF655, R3HCC1, STYXL1, NKD1, MMP24, SPRED3, SBF1, RASSF7,
GSDMD, SLC39A13, MRPL24, MIF4GD, WDR20, IFT43, GALNT6, CELSR2, NRCAM, ERAL1, TSPYL4, UBIAD1, MED30, EPOR, PURB, CTSD, CA5B, POMT1, NUDT22, KLHL26, HNRNPUL2, RGS3, ANXA4, YBX2, ZNF317,
DUS4L, NUP35, CHMP1B, RWDD1, EIF2B3, DSEL, MINDY3, TP53BP2, VPS37A, STIP1, PHF6, MICU1, NAXE, NT5C, ZNF426, NCOA6, PDLIM1, THSD7A, LCMT2, NOP2, DNAH14, ZNF223, NEU1, RBM7, MRFAP1L2,
GUCD1, TJAP1, SMO, UNC79, NUDT21, RNF44, MRPS18C, CRLF3, SMU1, ITM2C, CPSF2, FBXL4, CD164, FASN, CNPY3, FARSA

Set: PPIE
peptidylprolyl isomerase E (cyclophilin E). The protein encoded by this gene is a member of the peptidyl-prolyl cis-trans isomerase (PPIase) family. PPIases catalyze the cis-trans isomerization of proline imidic peptide bonds in oligopeptides and accelerate the folding of proteins. This protein contains a highly conserved cyclophilin (CYP) domain as well as an RNA-binding domain. It was shown to possess PPIase and protein folding activities, and it also exhibits RNA-binding activity. Alternative splicing results in multiple transcript variants. A related pseudogene, which is also located on chromosome 1, has been identified. [provided by RefSeq, Aug 2010] (NCBI Entrez Gene Database, 10450)
